CPC019 VCAP 24H-BRD-K65404805-10.0
Homo sapiens, Enrichr library LINCS L1000 Chem Pert

Set type: genes differentially expressed after treatment with a drug or compound
Resource: https://clue.io/

Up-regulated or higher (27):
- ETF1 (eukaryotic translation termination factor 1)
- CFH (complement factor H)
- CACNA1I (calcium voltage-gated channel subunit alpha1 I)
- CDKN2D (cyclin dependent kinase inhibitor 2D)
- ITCH (itchy E3 ubiquitin protein ligase)
- CYP2A7 (cytochrome P450 family 2 subfamily A member 7)
- GRIK1 (glutamate ionotropic receptor kainate type subunit 1)
- ADCYAP1 (adenylate cyclase activating polypeptide 1)
- CYP1A2 (cytochrome P450 family 1 subfamily A member 2)
- BABAM2 (BRISC and BRCA1 A complex member 2)
- FRZB (frizzled related protein)
- ZNF589 (zinc finger protein 589)
- DIMT1 (DIM1 rRNA methyltransferase and ribosome maturation factor)
- IDUA (alpha-L-iduronidase)
- GATA2 (GATA binding protein 2)
- EXOG (exo/endonuclease G)
- ACO2 (aconitase 2)
- ULK2 (unc-51 like autophagy activating kinase 2)
- ALDH3B1 (aldehyde dehydrogenase 3 family member B1)
- ADAMTS8 (ADAM metallopeptidase with thrombospondin type 1 motif 8)
- ESR1 (estrogen receptor 1)
- INF2 (inverted formin 2)
- ENTREP3 (endosomal transmembrane epsin interactor 3)
- AKT1 (AKT serine/threonine kinase 1)
- ATRAID (all-trans retinoic acid induced differentiation factor)
- GPER1 (G protein-coupled estrogen receptor 1)
- GPRASP3 (G protein-coupled receptor associated sorting protein family member 3)

Down-regulated or lower (14):
- ADRB2 (adrenoceptor beta 2)
- ANK1 (ankyrin 1)
- ARL6IP1 (ARL6 interacting reticulophagy regulator 1)
- ATP7A (ATPase copper transporting alpha)
- BMP1 (bone morphogenetic protein 1)
- CNOT4 (CCR4-NOT transcription complex subunit 4)
- CYP3A4 (cytochrome P450 family 3 subfamily A member 4)
- EED (embryonic ectoderm development)
- FOLH1 (folate hydrolase 1)
- GATA3 (GATA binding protein 3)
- IKBKE (inhibitor of nuclear factor kappa B kinase subunit epsilon)
- NPC1 (NPC intracellular cholesterol transporter 1)
- TPD52L2 (TPD52 like 2)
- ZBTB35 (zinc finger and BTB domain containing 35)
